Set: GSE168797 4 V 3 CANNABIDIOL HUMAN
Species: Homo sapiens
Database: Enrichr library RummaGEO DrugPerturbations 2025
Study: GSE168797
Set type: genes differentially expressed after treatment with a drug or compound
Resource: https://rummageo.com/

Down-regulated or lower (469):
A2M, ABCB6, ACE2, ACLY, ACO2, ACSS2, ADAMTS9, AGA, AGR2, AGR3, AIFM1, AKR1A1, ALDOC, ANAPC16, ANXA1, ANXA13, ANXA4, ANXA7, ARHGEF37, ARL4A, ARLN, ARRB1, ATP10A, ATP5F1A, ATP5F1B,
ATP5F1C, ATP5F1E, ATP5MC3, ATP5ME, ATP5MF, ATP5MG, ATP5MJ, ATP5PB, ATP5PD, ATP5PF, ATP5PO, ATPAF1, AXIN2, B4GALT4, BAG1, BANK1, BCL2L1, BCL2L15, BCL6, BDKRB2, BLVRA, BMP4, BORCS7, C12orf57, C12orf76,
C1QTNF6, C1R, C3, C4BPA, C4B_2, C5, C9orf152, CA12, CA2, CALHM5, CAMK1G, CASTOR2, CCDC68, CCDC80, CCND3, CD24, CD46, CDC7, CDH17, CDK1, CEACAM6, CEND1, CETN2, CFAP36, CFH,
CHCHD10, CHMP2A, CIAPIN1, CKS1B, CLDN2, CLIC1, CNIH1, CNRIP1, CNTFR, CNTNAP3B, COL5A2, COQ3, COQ5, COQ9, COX6B1, COX6C, COX7B, COX7C, COX8A, COXFA4, CP, CPLX2, CSNK1A1L, CTSB, CTSC,
CXADR, CXCL5, CXCL8, CXXC1, CYB5B, CYCS, CYP26B1, CYP4F11, CYP4F12, CYP4F8, CYP51A1, CZIB, DAPK1, DARS2, DBI, DCDC2, DDX3Y, DECR1, DEGS2, DLAT, DOK4, DPH5, DUSP16, DYNLL1, EDN1,
EGLN3, EHF, EIF2A, EIF3K, ELMO1, EMC2, EML2, ENSA, ENTPD6, EPB41L4A, ERC2, ERG28, ERH, EVA1C, EXOSC8, FAM107B, FAM110C, FANCC, FASTKD1, FCGBP, FDFT1, FDPS, FGA, FGB, FGFR2,
FGG, FGL1, FKBP10, FLRT3, FMNL1, FOSL2, FRZB, FUNDC1, FXYD2, FZR1, GBA2, GDA, GDNF, GHITM, GJB1, GLRX, GMDS, GOLT1A, GON7, GPR37, GPRIN2, GPX2, HADHB, HCN3, HEATR5A,
HINT1, HLA-DMB, HMCES, HMGCLL1, HMGCR, HMGCS1, HMGN3, HNRNPA2B1, HNRNPC, HSD17B10, HSD17B7, HSP90AB1, HSP90B1, HSPA9, HSPD1, HSPE1, HTATSF1, IDH1, IDH3A, IDI1, IGSF10, IGSF21, ILF2, IMPDH2, INSL4,
ITIH2, ITIH3, IVNS1ABP, KCNJ2, KCNK5, KRT18, KRT6A, KRT72, KRT8, KRTAP3-1, LAMTOR5, LCN2, LDHB, LGR6, LMAN2L, LMBR1, LRRC8D, MAN1B1, MAP3K1, MAP7, MARCOL, MATN3, MDH1, METAP2, MGST2,
MGST3, MIX23, MMAB, MMP7, MMUT, MORC4, MORF4L1, MPG, MPIG6B, MPZ, MPZL2, MRPL24, MRPL33, MRPL41, MRPL46, MRPL48, MRPL51, MRPS21, MRPS23, MRPS5, MRRF, MSMO1, MTERF3, MTUS1, MTX2,
MUC13, MUC5B, MVD, MVK, MYCBP, MYL12A, MYL6, NANOGNB, NCALD, NDUFA1, NDUFA12, NDUFA8, NDUFB1, NDUFB3, NDUFS2, NDUFS5, NECAP1, NEDD8, NEK2, NFIA, NIPSNAP3A, NME1, NNMT, NPTX1, NPY4R2,
NR4A1, NREP, NRXN3, NTRK3, NUDT15, OAS1, OCIAD1, ODR4, OGDH, OR51E1, OST4, OXSR1, PAICS, PALMD, PAPSS2, PARK7, PARM1, PAX7, PBK, PCDH7, PCNA, PCSK9, PDE10A, PDE3A, PDE8B,
PDGFD, PDHA1, PDHB, PDHX, PDK4, PDSS1, PEG10, PFDN4, PFDN5, PFDN6, PGK1, PIGF, PIGS, PKDCC, PLA2G4A, PLGRKT, PLXNA2, PNKD, POF1B, POLR1B, PON3, POP5, PPARGC1A, PPIA, PPP1R3C,
PPP1R7, PRDX1, PRDX3, PRNP, PRPS1L1, PSMA5, PSMB5, PSMD4, PSMD7, PTGS2, PTK2B, PTRH2, RAB15, RAB3D, RAD51C, RAN, RARRES1, RBM7, RGS2, RHOV, RHPN2, RNF19A, RNF43, RPL30, RPL36A,
RPL36AL, RPL39, RPL41, RPL7A, RPS13, RPS14, RPS15A, RPS20, RPS24, RPS27A, RPS4Y1, S100A11, S100A13, S100A6, SAMD7, SCML1, SDHA, SDHD, SEC61G, SECISBP2, SELENBP1, SELENOF, SENP8, SERPINI1, SETSIP,
SGPP2, SH3D19, SIDT1, SLC12A2, SLC13A2, SLC16A6, SLC25A5, SLC27A2, SLC2A3, SLC38A1, SLC39A10, SLC40A1, SLC45A4, SLC50A1, SLITRK6, SLPI, SMAD2, SMCO3, SMOX, SMU1, SNRPD2, SNRPD3, SNRPE, SOAT1, SOAT2,
SOD1, SP8, SPAG1, SPDEF, SPINK13, SPINK6, SSR4, ST6GALNAC1, ST8SIA4, STARD4, STAT2, STMN1, STMN3, STOM, STX8, SUCLG2, SULT1E1, SUOX, SUSD2, SVEP1, SYNPO2, TAX1BP1, TBR1, TC2N, TCIM,
TENT5A, TFPI2, TGM2, THAP2, THRA, TIMM17A, TIMM21, TM4SF1, TM4SF20, TM4SF4, TMEM106C, TMEM141, TMEM186, TMEM230, TMEM68, TMEM97, TMSB10, TNFSF15, TNS4, TP53RK, TPD52L1, TPI1, TRAF4, TRAPPC13, TRIM5,
TRIM69, TSC22D3, TSPAN1, TSPAN13, TXN2, UBE2T, UQCRC2, UQCRH, VAV3, VDAC3, VPS29, VTN, WDR41, WDR72, WNT6, YTHDC1, ZNF704, ZWILCH, ZWINT
